LJP005 SKBR3 24H-TGX-221-10
Homo sapiens, Enrichr library LINCS L1000 Chem Pert

Set type: genes differentially expressed after treatment with a drug or compound
Resource: https://clue.io/

Up-regulated or higher (39):
ADIRF, ANK3, ANPEP, CEACAM6, COMT, CPVL, CST3, CSTA, DNAJA3, ESR1, FDFT1, FUT8, GALNT6, GALNT7, H1-2, HOXC6, HTRA1, IER3, KRT18, KRT19, MLPH, MT1F, MT1M, PNKP, PRODH,
PRSS8, RAP1GAP, S100A10, SCGB1D2, SCGB2A2, SCNN1A, SELENOP, SLC1A1, TBC1D9, TMT1A, TNNT1, TRAPPC6A, VAT1, WASHC4

Down-regulated or lower (24):
AK1, CCN2, CDH2, COL1A2, DDX3Y, DKK1, DOK5, EIF1AY, EMP1, EPHA3, FABP7, FRZB, KLF5, KRT17, LRRN3, RPS11, S100A2, SATB1, SIK1, STAT3, SULF1, TM4SF1, TPM1, TRIM29
